Set: PIK3CB.PIK3CD.PIK3CG CPC013 PC3 6H:BRD-K63068307-001-01-4:10
Species: Homo sapiens
Database: KEA3, L1000FWD kinase drug targets library
Content: genes that change under drugs that target the kinase (L1000)

Genes (467):
A2M, ABCA1, ABCC5, ABCE1, ABCF2, ADAM8, ADD3, ADGRF5, ADGRG6, ADM, AGPAT5, AGR2, AGT, AK2, AKAP13, AKR1B10, AKR7A2, AMIGO2, AMOTL2, ANK3, ANKRA2, ANXA1, ANXA3, ANXA4, AOX1,
APOD, APOLD1, AQP1, AQP3, ARID4B, ARL6IP1, ARMCX1, ASPH, ASPM, ATP9A, BAG2, BASP1, BNIP3L, BOP1, BST2, CA12, CAMK2N1, CAPG, CAPN3, CAST, CAVIN2, CCDC28A, CCDC86, CCNB2, CCNG2,
CCT2, CD164, CD1D, CD24, CD55, CD59, CD9, CDC25A, CDC25B, CDC50B, CDC6, CDH1, CDK19, CDK7, CDKN1B, CDKN1C, CDKN2C, CEACAM6, CEP57, CERS6, CHI3L2, CHPT1, CHRDL1, CHRNA3, CLDN3,
CLEC2B, CNN3, CNOT4, CREBL2, CRISP3, CSGALNACT1, CSNK1E, CTDSP2, CTPS1, CTSH, CX3CR1, CXCL14, CYC1, CYP1B1, CYP4B1, CYP51A1, DAAM1, DAB2, DCK, DCLK1, DDIT4, DDX10, DEGS1, DEPTOR, DHCR7,
DKC1, DKK1, DLEU1, DLGAP5, DLK1, DNAJA1, DNAJB1, DNAJC7, DOCK9, DPH2, DPYSL2, DTL, DUSP14, DUSP4, DUSP6, EAPP, EFNA1, EGFR, EHD2, EHF, EIF4G1, EIF5A, EMP1, EPCAM, EPHB4,
ERBB2, ERVMER34-1, ETV1, ETV5, EXOSC4, EZR, F12, F13A1, F2RL1, F3, FABP1, FABP4, FAIM, FAM3C, FBXO21, FCGBP, FEZ2, FGF9, FGFR4, FLRT2, FMR1, FNDC3B, FOLH1, FST, FSTL1,
FUT4, GAL, GALNT12, GALNT6, GCLM, GDF15, GFOD1, GLIPR1, GNG11, GNLY, GOLGA8H, GOLGB1, GPA33, GPR37, GPSM2, GREM1, GRPEL1, GRWD1, GSN, GSPT1, GSTM3, GTPBP4, GULP1, H1-0, H2AC6,
H2BC5, HACD3, HAUS4, HBB, HBP1, HEATR1, HECA, HMG20B, HMGB3, HMMR, HMOX1, HNRNPAB, HOPX, HPGD, HSD17B11, HSPA14, HSPA1A, HSPA4L, HSPA6, HSPA8, HSPE1, HSPG2, HSPH1, IDH3A, IER3,
IGF1R, IGF2BP3, IGFBP6, IGFBP7, INPP4B, INPP5A, INTS12, IRF8, IRS2, ITGA6, JMJD1C, JMJD6, JUN, JUP, KAT6B, KCNJ15, KCNK1, KCTD12, KCTD5, KIF11, KIF13B, KIF14, KIF1B, KLF5, KLF9,
KLHDC10, KLHDC2, KRAS, KRT20, LAPTM5, LCN2, LCP1, LDB2, LGALS3, LGR4, LMCD1, LMO2, LPCAT1, LRRC17, LTF, LY86, MAFF, MALL, MAN2A1, MARS1, MAST4, MBNL2, MBP, MCM10, MET,
METRN, MFAP5, MGAM, MGLL, MMP12, MMP3, MRPS7, MT1F, MT1G, MT1H, MT1HL1, MT1X, MT2A, MTUS1, MVP, MYO1B, MYOF, NAA15, NAT1, NAT2, NAV2, NAXD, NDC80, NDE1, NEAT1,
NEFL, NEK7, NET1, NFIB, NIBAN1, NKX3-1, NME4, NOC3L, NOLC1, NOP16, NOP56, NOTCH2NLA, NPTX2, NR2F6, NR4A3, NRP1, NT5E, NUFIP1, NUP85, NUSAP1, ODC1, OGN, ORAI3, OSBPL10, OSBPL1A,
PAK1, PALLD, PBX3, PCP4, PDGFA, PDGFD, PDSS1, PEG3, PELO, PHACTR2, PHF3, PIEZO1, PIK3R1, PIM1, PITPNC1, PLAU, PLEKHA5, PLS3, PLSCR4, PNO1, PNRC1, POLD4, POLR1G, POP1, PPARD,
PPL, PPP2R5C, PRKCH, PROCR, PRODH, PRPF19, PRPF4, PRPS1, PRR7, PTCH1, PTDSS1, PTGS1, PTGS2, PTPN13, PTPRO, PUS3, PVALB, RACK1, RAP2A, RASA1, RB1CC1, RBM47, RCAN1, RDX, RECQL,
RFC5, RGS10, RGS5, RHOBTB1, RIN2, RIOX2, RNASE1, RNF13, RPP40, RPS11, RPS6KA5, RRP12, RRP1B, RRP8, RRS1, RUBCNL, S100A11, S100P, SCAND1, SCG2, SCNN1A, SDC2, SECISBP2L, SELENOP, SERBP1,
SERPINA1, SERPINB1, SERPINB5, SERTAD2, SETBP1, SFRP1, SGK1, SIRT1, SIX1, SKAP2, SLC25A15, SLC26A3, SLC38A2, SLC39A14, SLC43A3, SLC52A2, SLC5A6, SLC7A5, SLC7A6, SLK, SLPI, SMAD3, SORL1, SPARCL1, SPDEF,
SPON1, SPTBN1, SRC, SRPRB, SRSF7, SSBP2, ST3GAL5, STAG2, STK39, SULF1, SUSD4, SYF2, SYNJ2, TACSTD2, TCN1, TFAP2A, TFPI, TFPI2, TFRC, TGFBR2, TGFBR3, TGIF1, TIPARP, TM4SF1, TMEM135,
TMEM158, TMEM97, TNFRSF10B, TNFRSF12A, TNFSF10, TNNT1, TNS3, TP63, TPD52, TPM4, TPPP3, TPR, TRAF4, TSLIG3A, TSPAN7, TSPAN8, TSPO, TST, TTR, TUBG1, TXNIP, UBE2G2, UBE2N, UCHL3, UGT2B17,
URB2, USP14, USP7, USP9X, UTP14A, UTP6, VCAN, VPS28, WDR12, WDR13, WDR3, WDR77, WFDC2, WNT5A, YEATS4, ZNF185, ZNF292
